# LJP006 MCF10A 3H-AS-605240-10

Organism: Homo sapiens
Source: Enrichr library LINCS L1000 Chem Pert
Set type: genes differentially expressed after treatment with a drug or compound
Resource: https://clue.io/

Up-regulated or higher (51):
- AKAP8L (A-kinase anchoring protein 8 like)
- AKR1B10 (aldo-keto reductase family 1 member B10)
- AKR1C1 (aldo-keto reductase family 1 member C1)
- AKR1C2 (aldo-keto reductase family 1 member C2)
- AKR1C3 (aldo-keto reductase family 1 member C3)
- C1S (complement C1s)
- C3 (complement C3)
- CDH1 (cadherin 1)
- CES1 (carboxylesterase 1)
- CLU (clusterin)
- DHRS2 (dehydrogenase/reductase 2)
- DLK1 (delta like non-canonical Notch ligand 1)
- GLUL (glutamate-ammonia ligase)
- GPC3 (glypican 3)
- GSTM3 (glutathione S-transferase mu 3)
- HSPB8 (heat shock protein family B (small) member 8)
- ID2 (inhibitor of DNA binding 2)
- IKBKE (inhibitor of nuclear factor kappa B kinase subunit epsilon)
- KRT5 (keratin 5)
- KRT7 (keratin 7)
- LTBP1 (latent transforming growth factor beta binding protein 1)
- MAN1A1 (mannosidase alpha class 1A member 1)
- MEIS1 (Meis homeobox 1)
- MEIS2 (Meis homeobox 2)
- NEFL (neurofilament light chain)
- NEFM (neurofilament medium chain)
- NR3C1 (nuclear receptor subfamily 3 group C member 1)
- NUCKS1 (nuclear casein kinase and cyclin dependent kinase substrate 1)
- NUPR1 (nuclear protein 1, transcriptional regulator)
- OLFM1 (olfactomedin 1)
- PDCD4 (programmed cell death 4)
- PIK3R3 (phosphoinositide-3-kinase regulatory subunit 3)
- QPRT (quinolinate phosphoribosyltransferase)
- RARRES1 (retinoic acid receptor responder 1)
- RELN (reelin)
- RGS2 (regulator of G protein signaling 2)
- RPL27A (ribosomal protein L27a)
- RPL37A (ribosomal protein L37a)
- RPL38 (ribosomal protein L38)
- RPS11 (ribosomal protein S11)
- SCYL3 (SCY1 like pseudokinase 3)
- SFN (stratifin)
- SLC26A2 (solute carrier family 26 member 2)
- SPATS2L (spermatogenesis associated serine rich 2 like)
- SPINK1 (serine peptidase inhibitor Kazal type 1)
- TAGLN (transgelin)
- TLE1 (TLE family member 1, transcriptional corepressor)
- TMT1A (thiol methyltransferase 1A)
- TNS1 (tensin 1)
- TSC22D3 (TSC22 domain family member 3)
- VSNL1 (visinin like 1)

Down-regulated or lower (94):
ADORA2B, AIM2, AMOTL2, ANXA3, ARHGEF2, ARL4C, BHLHE40, CCN1, CD24, CD55, CD9, CEACAM8, CHI3L1, CHST15, CLC, CXCL1, CXCL8, DEFA4, DUSP4, DUSP6, EGR1, EGR2, EGR3, ELANE, EMP1,
EPHA2, EREG, ESR1, ETV1, ETV5, F2RL1, FABP4, FAM3C, FAS, FCGR2A, FCGR2B, FHL2, FJX1, FOSL1, G0S2, GALNT7, GOLM1, HBB, HBEGF, HES1, HHEX, HMGA2, IER2, IER3, IGF1,
IGFBP2, ITGA6, LDLR, LIF, LRIG1, MAFF, MT1X, MYC, NFE2L3, NT5E, ODC1, OSBPL10, PDGFA, PHLDA1, PHLDA2, PLAT, PLAU, PUS7, PXDN, RNASE2, S100A12, SERPINE2, SH2B3, SLCO4A1, SMAD3,
SOX9, SPRY1, SPRY2, SPRY4, STEAP1, STX1A, SUPV3L1, SYNCRIP, SYNJ2, TENT4A, TFF1, TGFA, TGFBR2, TMEM158, TPD52, TRIB2, VAMP8, ZFP36, ZFP36L1
